Experiment: FOXM1 KD HUMAN GSE55204 CREEDSID GENE 1369 DOWN
Species: Homo sapiens
Database: ChEA3 benchmark signatures
Content: genes that go down after a single transcription factor is knocked out, knocked down or overexpressed (GEO study)

Genes (375):
BCLAF1 CPNE3 MEST DECR1 RPL10A ATF4 TMEM183BP TAF7 HNRNPC PABPC4 RPS7 SDHAP1 RPL21 COPB2 DENR ATP5F1A SRP14 ID1 APEX1 NOL11 SLC38A2 PMP22 PSMA4 AHCY TUBA1B
XPOT RPL13 EIF3D SLC38A1 KRT81 MRPL15 RPSA HSPD1 MCM6 EIF3A ECHS1 EEF2 PSMB4 NDUFS3 MREG OAT DCUN1D1 UQCRFS1 DRG1 RNF139 DYNLL1 CAPRIN1 RPL18AP3 ID3 RAN
RPL37 YBX1 PARK7 RPS5 GLRX5 DUT CYFIP1 ATRAID XRCC6 ATP5PB SYNCRIP ADIPOR2 PSMD2 UBC RLIM SRSF3 RPS25 ADSL H4C3 REEP5 DNPEP HNRNPA1 SARAF PPA2 STARD7
TPI1 PHB1 IMPDH2 GTF2IP1 RPA1 HSPA8 SEH1L PLS3 SNRPG SNRNP25 HNRNPAB NDUFAB1 MCCC1 HSPA9 ARPC1B CYCS PTDSS1 GSTM3 SYNGR2 PSMD4 COX8A MORF4 SLC25A3 NARS1 SPDEF
SPCS1 AIFM1 DCP2 HARS1 GAPDH CD46 TMX1 RPS17 HACD2 PTGES3 RPL13AP6 XPO1 COX5A GDI2 ABAT GLO1 PTTG1 PPP2CA OAZ1 RPS6 PPP1CC GHITM FBN2 EIF4H ARPC1A
TOMM7 CYC1 UAP1 EIF4B ISCU MYO5C IDH2 RPL13A PPM1D IGFBP2 TSC22D3 EIF4G2 GUSB SNRPD2 SUCLG1 BHLHE40 RPS9 DHX15 CHCHD2 UBA52 RPS16 HAX1 RPS13 ADD3 NRAS
GOT2 RPL19 ANK3 ARL6IP1 MMADHC POP4 MTCH1 KPNA2 NDUFS2 MXRA5 ATP5F1C TOP2B HSP90AB1 PLEKHF2 PPP1CA UQCRH PRDX2 DDX1 RPL9 RPL8 GMFB HMGB3 EEF1G TMBIM6 CCT6A
ADI1 NOP53 RACK1 SEPHS2 RPL14 TRMT5 CCT5 TAX1BP3 STAU1 CCNG1 ACTR2 OLA1 PCNA ATP5F1B NME1 RPLP1 ATP5MC3 SMARCE1 IARS1 SRSF2 ASPM CCDC90B ECI1 HMGB1 HADHB
CCT2 GDE1 TMEM106C RPL5 TRA2B KPNB1 MTHFD2 SNRPB MDH2 TTC3 RBBP7 CDK1 DKK1 NDUFA10 NONO YWHAQ CLTC LAMB1 HLTF KRT18 NUCLEOLIN PRMT1 UBE4A RPL6 DBI
EIF3F RRM2 TOMM6 DDIT4 SERBP1 PABPC3 CD63 ILF2 HMGN2 MRPL34 EIF2S3 SRSF9 H2AZ2 KARS1 PGK1 PCLAF TUFM SLC25A5 TXNRD1 RPS3 MTHFD1 IARS2 LAPTM4B HMGB2 TNS3
ZWINT SEC13 ATIC RPS15 MIF TYMS EIF3G TRIM37 IMMT H2AZ1 EAPP CKMT1A UQCR10 GRHPR RPL7A RPL15 HSP90AA1 DSTN HADHA CCT3 SELENBP1 RPL4 RPL10 NELFCD SET
PERP MRPS7 RPL22 ACAT1 NGRN FAU RPLP0 PFDN4 NUCKS1 CBX1 APPBP2 CCT8 YWHAB CREG1 SNRPE PTMA ERBIN DDX39A NPM1 S100A10 MCUR1 PEBP1 AURKAIP1 RAB13 EIF4A1
GSTZ1 MTDH KRT19 NHP2 TUBA1C TIMM8B TMEM59 FBL COPS5 ANXA2 AP5M1 PSMC3 MTIF2 MATN2 CDKN3 SLC25A6 NAA50 CCNB1 DSP VBP1 NUTF2 UQCRB NAP1L1 RPS21 RPL27
SLIRP RHOA COX7C HNRNPA2B1 HAT1 DLD TMED2 PTMAP5 EIF3CL EEF1B2 C1QBP CANX NME1-NME2 HSD17B4 QARS PMPCA XRCC5 PNRC2 EIF3L METTL9 DPP3 VDAC2 LTA4H RIDA TUBB4B
ENO1 BCAS2 CCNI SLC35A1 LRRC59 KRT8 CCT4 RPS12 IMP3 POLR2L PGD EPB41L4B PSMD6 UBE2Q1 CAND1 SRP9 HNRNPA1P10 HNRNPM NDUFB4 PHB2 PRC1 POLR2G CSE1L GTF3A MDH1
